# CPC018 HT29 6H-cyclosporin a-10.0

Organism: Homo sapiens
Source: Enrichr library LINCS L1000 Chem Pert
Set type: genes differentially expressed after treatment with a drug or compound
Resource: https://clue.io/

Up-regulated or higher (124):
- ACLY (ATP citrate lyase)
- ACP1 (acid phosphatase 1)
- ACP2 (acid phosphatase 2, lysosomal)
- ACTN2 (actinin alpha 2)
- ADAM10 (ADAM metallopeptidase domain 10)
- ADCY2 (adenylate cyclase 2)
- ADH5 (alcohol dehydrogenase 5 (class III), chi polypeptide)
- AGBL2 (AGBL carboxypeptidase 2)
- AGGF1 (angiogenic factor with G-patch and FHA domains 1)
- AKR1C2 (aldo-keto reductase family 1 member C2)
- ANG (angiogenin)
- APBA1 (amyloid beta precursor protein binding family A member 1)
- APEH (acylaminoacyl-peptide hydrolase)
- ASPHD1 (aspartate beta-hydroxylase domain containing 1)
- ASRGL1 (asparaginase and isoaspartyl peptidase 1)
- ATP11B (ATPase phospholipid transporting 11B (putative))
- BBLN (bublin coiled coil protein)
- BCL6 (BCL6 transcription repressor)
- C1orf56 (chromosome 1 open reading frame 56)
- C2CD5 (C2 calcium dependent domain containing 5)
- C5 (complement C5)
- C6orf47 (chromosome 6 open reading frame 47)
- CA14 (carbonic anhydrase 14)
- CACYBP (calcyclin binding protein)
- CALM1 (calmodulin 1)
- CASP1 (caspase 1)
- CAT (catalase)
- CCDC144A (coiled-coil domain containing 144A)
- CCL25 (C-C motif chemokine ligand 25)
- CD40 (CD40 molecule)
- CDH3 (cadherin 3)
- CDHR1 (cadherin related family member 1)
- CDKL1 (cyclin dependent kinase like 1)
- CEP76 (centrosomal protein 76)
- CEP83 (centrosomal protein 83)
- CFAP410 (cilia and flagella associated protein 410)
- CFHR4 (complement factor H related 4)
- CHST5 (carbohydrate sulfotransferase 5)
- CLPX (caseinolytic mitochondrial matrix peptidase chaperone subunit X)
- CNOT3 (CCR4-NOT transcription complex subunit 3)
- CNOT8 (CCR4-NOT transcription complex subunit 8)
- CNPPD1 (cyclin Pas1/PHO80 domain containing 1)
- CNTN1 (contactin 1)
- COQ8A (coenzyme Q8A)
- CPA4 (carboxypeptidase A4)
- CPNE6 (copine 6)
- CPS1 (carbamoyl-phosphate synthase 1)
- CREBL2 (cAMP responsive element binding protein like 2)
- CRISP1 (cysteine rich secretory protein 1)
- CRTAP (cartilage associated protein)
- CXCL10 (C-X-C motif chemokine ligand 10)
- CXCL11 (C-X-C motif chemokine ligand 11)
- CZIB (CXXC motif containing zinc binding protein)
- DAG1 (dystroglycan 1)
- DCAF10 (DDB1 and CUL4 associated factor 10)
- DNAH9 (dynein axonemal heavy chain 9)
- DNMT3L (DNA methyltransferase 3 like)
- DTX3 (deltex E3 ubiquitin ligase 3)
- EFNB1 (ephrin B1)
- ENSA (endosulfine alpha)
- ENTPD1 (ectonucleoside triphosphate diphosphohydrolase 1)
- ENTREP3 (endosomal transmembrane epsin interactor 3)
- EPAS1 (endothelial PAS domain protein 1)
- EPN2 (epsin 2)
- EPOR (erythropoietin receptor)
- ERLIN1 (ER lipid raft associated 1)
- ERMP1 (endoplasmic reticulum metallopeptidase 1)
- EZH1 (enhancer of zeste 1 polycomb repressive complex 2 subunit)
- FAM168B (family with sequence similarity 168 member B)
- FBN1 (fibrillin 1)
- FBXL5 (F-box and leucine rich repeat protein 5)
- FBXO21 (F-box protein 21)
- FDFT1 (farnesyl-diphosphate farnesyltransferase 1)
- FGA (fibrinogen alpha chain)
- FKBP15 (FKBP prolyl isomerase family member 15)
- FOXE1 (forkhead box E1)
- FRS3 (fibroblast growth factor receptor substrate 3)
- FSCN1 (fascin actin-bundling protein 1)
- GADD45A (growth arrest and DNA damage inducible alpha)
- GCFC2 (GC-rich sequence DNA-binding factor 2)
- GDI2 (GDP dissociation inhibitor 2)
- GID8 (GID complex subunit 8 homolog)
- GPRASP1 (G protein-coupled receptor associated sorting protein 1)
- GRID2 (glutamate ionotropic receptor delta type subunit 2)
- GRIK1 (glutamate ionotropic receptor kainate type subunit 1)
- GYG1 (glycogenin 1)
- HBEGF (heparin binding EGF like growth factor)
- HCRTR2 (hypocretin receptor 2)
- HDAC1 (histone deacetylase 1)
- HEPH (hephaestin)
- HPRT1 (hypoxanthine phosphoribosyltransferase 1)
- HTR1D (5-hydroxytryptamine receptor 1D)
- IAPP (islet amyloid polypeptide)
- IFI44L (interferon induced protein 44 like)
- JUN (Jun proto-oncogene, AP-1 transcription factor subunit)
- KLHDC2 (kelch domain containing 2)
- MAIP1 (matrix AAA peptidase interacting protein 1)
- MAPKAPK5-AS1 (MAPKAPK5 antisense RNA 1)
- MNAT1 (MNAT1 component of CDK activating kinase)
- MPIG6B (megakaryocyte and platelet inhibitory receptor G6b)
- MVB12B (multivesicular body subunit 12B)
- NOP14-AS1 (NOP14 antisense RNA 1)
- NOTCH1 (notch receptor 1)
- OSER1 (oxidative stress responsive serine rich 1)
- PDLIM1 (PDZ and LIM domain 1)
- PKP3 (plakophilin 3)
- PLS1 (plastin 1)
- POLD4 (DNA polymerase delta 4, accessory subunit)
- POLE2 (DNA polymerase epsilon 2, accessory subunit)
- PRKAG2 (protein kinase AMP-activated non-catalytic subunit gamma 2)
- RETREG2 (reticulophagy regulator family member 2)
- RPA2 (replication protein A2)
- SDHAF3 (succinate dehydrogenase complex assembly factor 3)
- SNCA (synuclein alpha)
- SPACA9 (sperm acrosome associated 9)
- TIGAR (TP53 induced glycolysis regulatory phosphatase)
- TMEM39B (transmembrane protein 39B)
- TPM1 (tropomyosin 1)
- TRIM13 (tripartite motif containing 13)
- TRMO (tRNA methyltransferase O)
- VEGFA (vascular endothelial growth factor A)
- VWA7 (von Willebrand factor A domain containing 7)
- XK (X-linked Kx blood group antigen, Kell and VPS13A binding protein)
- YJU2 (YJU2 splicing factor homolog)

Down-regulated or lower (26):
AHCYL2, ANKRA2, AP1M2, APC2, B4GALT7, CASP1, CCDC33, CCDC40, CDT1, COPS8, DCP1A, DTNB, EFCAB11, EMC8, EPAS1, FOXM1, HROB, LOC1720, MTCL1, PTPRK, PUS7L, RPN1, SEC22B, TPSB2, ZSCAN18,
ZSCAN2
